Organism: Homo sapiens
Source: DSigDB
Evidence: expression signature from Connectivity Map microarrays

Down in HL60 cells (4):
- CTH (cystathionine gamma-lyase)
- HMGCS1 (3-hydroxy-3-methylglutaryl-CoA synthase 1)
- PSAT1 (phosphoserine aminotransferase 1)
- SQLE (squalene epoxidase)

Down in MCF7 cells (3):
EIF5, IFRD1, LARP1

Up in MCF7 cells (32):
ABI1, ALDH6A1, APP, ARPC3, ATXN3, BNIP3L, CCNG2, CDKN2C, CIRBP, COQ8A, CYP1B1, DMXL2, EID1, GALNT1, GREB1, HBP1, KLHL24, KRR1, KTN1, LACTB2, LYPLA1, MAFF, MSMO1, NEK2, PPP1CB,
RAD21, REST, SKIC3, TCF7L2, TMED7, TMED7-TICAM2, TXNIP

Up in PC3 cells (10):
ULK1 NNMT PIM1 CCNG2 CDKN1C CTSZ HBP1 KLHL24 ARL14 CCDC28A

Down in ssMCF7 cells (1):
TUBGCP3

Compound: sirolimus
